CPC001 PC3 24H-sericetin-10.0
Homo sapiens, Enrichr library LINCS L1000 Chem Pert

Set type: genes differentially expressed after treatment with a drug or compound
Resource: https://clue.io/

Up-regulated or higher (25):
AASS ADAP1 ADH5 APEH ARHGAP22 ATG9A AURKA BIRC2 CASKIN2 CDC14A CHRNG CRY2 DNAJC6 EPOR FLJ42627 GAS8-AS1 GHR GRN KIF22 NKAPD1 PTGDR SEC63 STIMATE TCP11L1 VAV3

Down-regulated or lower (3):
DVL1, EPRS1, HFE
